Sox9 Developing Mammalian Chondrocyte GSE69110 1
Homo sapiens, Enrichr library RNAseq Automatic GEO Signatures Human

Study: GSE69110
Set type: genes differentially expressed between conditions of a GEO RNA-seq study

Up-regulated or higher (250):
AC013461.1, ACLY, ACTG2, ADM, ALDH1B1, AMOTL1, ANK1, ANPEP, AP2M1, ARHGAP23, ARPC1A, ASPH, AXL, BCAR1, BCAT1, BDNF, BMERB1, C12orf75, CAPN2, CAV1, CAVIN1, CBS, CCDC80, CCN3, CCND1,
CCT5, CDC42EP2, CDCP1, CHAC1, CITED2, COL1A1, COL3A1, COL5A1, COL6A1, COL6A3, COLEC12, COPS6, CORO2B, COTL1, CPA4, CPD, CRABP2, CREB3L1, CSPG4, CSRP1, CTPS1, CTSL, CYP1B1, DBN1, DDAH1,
DDX21, DHCR7, DKC1, DKK1, DUSP5, DVL1, EEF1B2, EEF1D, EHBP1L1, EHD1, EHD2, EIF3C, EIF4EBP1, EIF5A, EMP1, ENPP1, EPAS1, EPRS1, F3, FADS1, FADS2, FAM167A, FASN, FHL1, FHL2,
FLNA, FLNB, FLNC, FMN2, FTL, G0S2, G6PD, GABBR2, GALNT6, GARS1, GAS6, GDF15, GPATCH4, HIC1, HMGA1, HMGA2, HS3ST3A1, HSPA2, HSPB6, HSPD1, IFRD2, IGFBP6, IL13RA2, IMPDH2, INSIG1,
IPO4, IRS1, ITGA3, ITGA5, KCNK2, KCNQ5, KDELR3, KLF2, KRT18, LAPTM4B, LASP1, LDLR, LOX, LOXL2, LRRC75A, MACIR, MARCHF4, MAZ, MCFD2, MEST, METRNL, MGLL, MICAL2, MKNK2, MPRIP,
MRPS24, MSRB3, MYC, MYPN, NACC1, NARS1, NBL1, NDST1, NEK7, NIBAN2, NID2, NOLC1, NPM1, NQO1, NR2F2, NTN4, NXN, OAF, OXTR, PABPC4, PAICS, PDCD11, PDGFRB, PEG10, PHGDH,
PHLDA2, PLAU, PLEC, PLIN3, POSTN, POU2F2, PPIA, PPP1R14B, PRAG1, PRDX6, PSAT1, PSPH, PTGS2, PTP4A2, PTPRN, PTX3, PVR, PXN, PYCR1, RAB3B, RFLNB, RNF152, RNH1, RPL36, RPL4,
RPL6, RPL8, RPLP0, RPS10, RPS14, RPS17, RPS2, RPS21, RPS27A, RPS28, RPS3A, RPS5, RPSA, RRAS2, RRP12, RRS1, RTN4, S100A4, S100A6, SCD, SEMA7A, SEPTIN11, SERP1, SERPINE1, SERPINE2,
SERPINH1, SH2B3, SH2D4A, SH3BGRL3, SH3GL1, SHB, SLC1A5, SLC20A1, SLC38A1, SLIT2, SMURF2, SNU13, SPOCD1, SQLE, SSTR1, STK10, TAF9, TAGLN, TBC1D2, TDO2, TFRC, TMEM119, TMEM158, TMSB4X, TNFRSF11B,
TNFRSF12A, TNFSF18, TPBG, TPM2, TRIB3, TRIM8, TRIOBP, TRNP1, TSPAN4, TXN, TXNRD1, UACA, UCK2, VARS1, VAT1, VDR, VEGFC, VSIR, WNT5B, YARS1, YBX1, YWHAH, ZNF469, ZNF703, ZYX

Down-regulated or lower (250):
ABCC5, ABLIM1, ACAN, ACCS, ACKR4, ADAM19, ADAM23, ADAMTS4, ADGRG6, AFDN, AFF1, AKAP9, ANGPTL7, ANTXR2, ANXA3, APC, ARHGEF6, ARL15, ARLN, ARMH4, ATG2A, ATP7A, B2M, B3GNT7, BAMBI,
BAZ2B, BCL6, BMAL2, BNIP3L, BPNT2, BTBD3, C1orf198, C5orf15, CABYR, CACYBP, CALCRL, CARD6, CBLB, CCN2, CD200, CD47, CD59, CD74, CELF2, CEMIP2, CEP170, CFH, CHST11, CILK1, CIT,
CNP, CNTN6, COL11A1, COL14A1, COL18A1, COL8A1, COL9A3, CP, CPNE3, CRYBG3, CSGALNACT2, CSRP2, CTSC, CTSS, CXCL1, CXCL14, CYB5R2, CYLD, CYP27A1, DDR1, DHRS3, DICER1, DIO2, DIP2B, DPYSL3,
ELF1, EMILIN2, EPB41L2, EPS8, ERMN, EXT2, F2RL2, FAHD2B, FAM168A, FGD4, FGFR3, FLRT3, FMNL2, FRAS1, GALC, GALNT1, GAS7, GASK1B, GBP1, GBP2, GFRA1, GNB4, GNG2, GOLGA7, GPC6,
GPR155, GRB14, GREM1, GRIK2, GSN, HAPLN3, HIPK2, HIPK3, HLA-A, HLA-B, HLA-C, HLA-E, HLA-F, HMCN1, HPS5, IFI27, IFNAR2, IGF2, IGFBP7, IGSF8, IL7R, INPP5F, IRAK4, ITGA6, ITGAV,
ITGB5, KAT2B, KCNK1, KDM3A, KIAA1755, KIF13A, KLF9, LCTL, LHFPL2, LIMCH1, LIMK2, LPAR3, LRP6, LRRN3, LTBP1, MAN2A2, MAP2, MAPKBP1, MEF2C, MEGF9, MFAP3L, MFSD6, MICA, MMP11, MOBP,
MOXD1, MXI1, NEDD9, NEK1, NFKBIA, NRCAM, NRP2, OLFML2B, OR2I1, OSGIN2, OTUD7B, PAPSS1, PAXBP1, PDP1, PDPN, PELI1, PHACTR4, PIK3CA, PLK2, PLOD3, PLP1, PLPP1, PLXNB3, PMP2, PMP22,
POPDC1, PPFIBP1, PPP1R16B, PREP, PRSS12, PTAR1, PTGFRN, PTPRJ, RAB3IP, RCN2, RDX, RGS2, RHOJ, RNF144A, ROCK2, SAT1, SCARB2, SCD5, SCYL2, SERPINA3, SHC4, SIK2, SIPA1L2, SLC12A2, SLC44A1,
SLC4A11, SLC6A15, SLC6A6, SLFN12, SNX1, SOCS2, SOD2, SORT1, SOX13, SOX4, SOX9, SPATA13, SPP1, SPRING1, SRD5A2, SRI, SRPX, ST3GAL4, SUSD6, SYNE2, SYT11, TANC1, TBC1D4, TCAF2, TCP1,
TLR2, TMED5, TMEM123, TMEM26, TMEM47, TMEM87A, TNFAIP3, TNFAIP6, TNFRSF19, TNIK, TRAF1, TRAPPC3L, TTC21B, TUBA1A, TUBB2B, TXLNGY, TXNIP, UBD, VGLL4, VMP1, WSB1, WWTR1, ZNF267, ZNF532, ZNF608
